VPS39
Homo sapiens, CM4AI KOLF21J CRISPRi Gene Perturbation Atlas, Harmonizome

Up-regulated genes (240):
ABCG8, AKNAD1, AKR1B15, ALPK2, AMER2, ANKRD34A, ANKRD62, ASB5, ATP6V1E2, AWAT1, AXDND1, BBOX1, BMX, BSX, BTLA, C11orf86, C11orf87, C11orf91, C1orf105, C5AR2, CABIN1, CATIP, CCDC141, CCDC15, CD63,
CDC20B, CFHR4, CHAC1, CHST5, CIMAP2, CLCN7, CLDN22, CLEC12A, CNTN6, CNTNAP3, COL14A1, COL20A1, CPEB4, CPT1A, CRYGN, CSTA, CXCL14, CXCL2, CXCR5, CYP1B1, CYP2F1, DCAF4L1, DDX43, DEFB134, DEFB135,
DLX4, DPEP3, DYNC2I1, EDNRB, EEIG2, ELOVL4, EOMES, ERVV-2, ESYT2, FBXL22, FBXO40, FEM1A, FER1L6, FITM1, FMO1, FNDC11, GAL, GH1, GIMAP2, GNPDA1, GOLGA8R, GPR39, GPR52, GPR78, GRID2,
GRXCR2, GSTM3, GTF2E1, H2AC4, HAMP, HAPLN1, HBS1L, HES3, HPGDS, HSPB6, HTR6, IGFL2, IL36G, IMPA1, INO80D, ISM2, ITGA11, ITGBL1, KCNA2, KCNMB1, KDR, KLK14, LAMA4, LARGE1, LCNL1,
LGALS4, LGR6, LIMD1, LIN28A, LMX1B, LOC124900192, LRRC72, LURAP1L, LY75, MAMSTR, MEPE, MFAP5, MFSD6, MFSD6L, MMP24, MOGAT3, MOK, MORC1, MPPED1, MTLN, MUC1, MUC5B, MYSM1, NDUFAF6, NFAM1,
NHLRC1, NMRK2, NMUR1, NOL4, NPAP1, NPC2, NPY1R, NR4A2, NRROS, NRSN1, NT5C2, NT5DC4, OR10A6, OR2A12, OR2AT4, OR2J3, OR4M2, OR51T1, OR6F1, PDCD1, PDZRN4, PEAR1, PFKFB2, PGAM4, PHACTR3,
PI16, PLAAT3, PLAAT4, PLB1, PLS3, PMEL, POMK, POU4F1, PPIAL4H, PRB2, PTCH1, PTGIR, PTH1R, PTPN11, RAB17, RAB36, RAB3A, RBM17, RGS11, RIPPLY2, RNF133, RNF34, RPS27, RSPH14, RTN4R,
SAPCD1, SEMA6A, SHISA2, SIDT1, SLC10A5, SLC12A8, SLC16A7, SLC35D3, SLC5A2, SLC7A14, SMIM19, SMPDL3A, SMTN, SNAI2, SNX5, SOX30, SPIN3, SREBF2, SSTR5, ST8SIA5, STEAP1B, STOX2, SULT1C3, SYCP1, TAS2R31,
TATDN3, TDRD9, TEX55, TFDP1, TMEM132D, TMEM232, TMEM275, TMEM64, TPPP, TPPP2, TRDMT1, TRMT2A, TRPC7, TSPAN19, TUBB2B, TXNDC12, UBAP2L, UBE2U, UGP2, UGT2B7, UQCR11, USP28, VCX2, VCX3B, VGLL3,
VTN, WDR12, WFDC11, WIPI2, WNT16, WNT8B, ZBED6, ZBTB42, ZC3H12D, ZFP36, ZKSCAN7, ZNF132, ZNF34, ZNF365, ZNF396
